# Response to ferroptosis inducing chemical in 786-O, ML-210 5 µM

Organism: Homo sapiens
Source: BioGRID ORCS
Library: Brunello (human) (CRISPRn, knockout, Cas9)
Format: Pool, positive and negative selection
Genes scored: 23972
Analysis: Log2 Fold Change (L2FC)
Hit criterion: Score.2 (p-Value) > 1.3
Study: Zou Y (2019), PMID 30962421

KO of hit genes with negative log -fold scores resulted in increased sensitivity to the ferroptosis inducing ML-210, KO of hit genes with a positive log-fold score resulted in increased resistance to ferroptosis inducing ML-210

Hits (1468):
ACSL4, TMEM164, PIPSL, AGPAT3, POR, KEAP1, CDC50A, HMGN3P1, LOC100533633, ZNF92P1Y, LOC105377229, OR1D4, PSMD4, LOC105373796, KEL, EP300, AKR1B10P1, ACVR2B, JSRP1, RETSAT, TXNDC17, NHERF4, LOC107986925, 105376886, PRPS2,
105372707, LYG2, FOSL1, DNAJB6P1, LOC107987221, OR2L1P, EPAS1, BOD1L1, PAICS, C17orf75, LOC101927432, TMEM108, JUN, FAR1, S100A11P1, DPY19L2P2, LOC105376860, RCBTB2, KCTD9P2, WNK3, PDAP1P2, 107986967, CITED1, LRRC7-AS1, TBX22,
KLF15, ZNF865, ATP11A, PARP9, LOC105374071, 105371816, MICB, LOC101927741, ZNF849P, VSIG1, TM7SF3, BCDIN3D-AS1, AGPS, ANTXR1, SYT4, ZNF689, GNPAT, OR5AR1, NO_CURRENT_30, GRB2, TTC23L, TRGC2, PEX3, ARHGAP4, PEX1,
TFF1, LGALS12, NO_CURRENT_105, CXorf66, ZNF711, ZNF703, PEX10, HLA-DRB1, HESX1, DDHD1, RPS9P4, ERICH2, SCYL3, SH3GLB1, RSL1D1-DT, GMEB2, CUL5, TCEAL8, PDAP1, FZD10, SLC25A20, OR1D5, LCMT2, PPP2CB, PIH1D1,
LOC102723490, SERTM1, SPRY3, NGRN, EHF, NO_CURRENT_23, RESP18, SELENOI, NO_CURRENT_186, FAM199X, HP1BP3, PEX19, SNX12, NSD3, PEX7, NETO2, GDF9, MAP10, PTPRM, SLC7A9, ADRM1, ARID1A, SYCP3, APPL1, DLGAP4,
HPCA, KRTAP24-1, NOS3, MRPL37, KCTD9, ZSCAN1, H2BW2, GPR32, TEX13A, NO_CURRENT_108, PRR19, EXT1, COX7BP1, LOC107985802, CEBPA, TMEM266, RP2, ARMCX1, UCN2, SMARCC2, PTPRB-AS1, BMP1, KAT2A, NF2, SOX17,
STAT6, TMEM40, DIRAS3, ZP1, MPP7, TP53INP2, F11, CRYBB1, BTBD18, CDX2, MAPK1, TMEM61, PEX2, A1CF, CRNN, ARL11, OSBP2, NPTX2, CNEP1R1, DALRD3, NXNL2, ZNF583, SLC7A3, FOXN2, DAP,
TBC1D8B, PLA2G4D, BRDT, KLF16, EID3, ZNF594, PCDHB13, FOXP3, IQCF6, RTN1, RPS6KA6, ST8SIA6, EEF1AKMT2, NO_CURRENT_104, H2AP, NXF2, NXF2B, TMEM200A, L3MBTL2, HCFC2, MAP2K6, ABCA1, FABP12, TMEM170A, FOXK1,
SSX9P, SDHAF1, HES5, NFXL1, MAP6D1, PNMA5, GPRASP3, NO_CURRENT_73, STK26, ATP11B, PEX13, PEBP1, LPCAT3, 105374778, SAC3D1, WWP1, ANK3, MSH3, MYNN, ABHD5, CUTA, CBLB, SHOC2, PEX12, E2F1,
MIF, MIF-AS1, OR8B8, RAX2, SLC6A8, DNAJC15, PIGZ, APPL2, RLIM, TMEM265, PSMC3, RGS8, CCL11, IFIT1, OPN1LW, DNMBP, DOCK10, HNRNPDL, PBDC1, SLC45A1, AXIN2, FRS2, DNAAF3-AS1, MAGEB16, PFAS,
OR4K17, TMEM11, LOC105377087, SDR39U1, GPR153, VWC2, SEC16B, IL6ST, PAQR9, RHOQ-AS1, SUPT20HL1, LOC101060042, MTRNR2L10, ZFAT, TMT1A, LOC105375840, LOC107985278, LOC105378735, FAM47B, USP36, NEIL2, TMEM219, WRAP73, CACNA2D1, ABRA,
ZNF850, CCDC50, SP7, CPXCR1, RFFL, HEPN1, F9, RAP2C, TUBA4A, TBX18, MYO9B, TXNRD1, DUSP4, STX12, PLCG1, UBALD2, NLRP11, SLC30A6, DHCR7, TSPYL2, FAM3A, TSTD2, TTC9B, CFAP53, EZH1,
TCP11X2, PHKA1, PHF6, ECM2, TIMD4, POC5, TM9SF5P, AP1B1P1, LOC105376360, SLC60A2-DT, SLC47A1P1, RANBP3-DT, LOC105372323, LINC00620, MIR4300HG, LOC105379413, LOC107983960, DGCR5, LOC105375341, LOC105374329, IGH, LINC03167, LOC101929154, MYH16, RAB41,
FBXO45, WNK4, ABCA4, IP6K3, CDKL1, NR2F2, ATG4A, ADIPOR1, GABPB2, NALF2, ADGRF1, ATG16L1, ESX1, MTX3, LMTK2, ARMCX6, ATG101, ANKRD10, DACH2, XCL2, DMRTC1B, DMRTC1, CUL3, MIEN1, WIZ,
CDKN2D, SHCBP1, TRARG1, BRMS1, CSGALNACT1, TFE3, RAP2B, INO80E, FASTK, CNBP, ZNF625, C2CD4A, LATS2, PEX5, FAM81A, NRK, PSMC4, JAK3, CA11, SUGT1P4-STRA6LP-CCDC180, PABPC5, KRTAP10-12, ARNT, P2RX4, SLC40A1,
HLX, IL1RAPL2, HS6ST2, ZNF462, VENTX, BLTP1, PIM1, ZCCHC10, SEC14L1, SYT13, NEK7, ABCA9, STT3B, RIC8B, CENPB, AQP2, CYLC1, NLGN3, HMGN5, HTR2C, GBA2, MLF1, PLP1, SUMO3, SLC15A4,
ETV3, TRPC4, RASGRP2, CAPG, TMSB10, LOC105374836, LAD1, SLC13A1, YIPF6, ALAD, RAB20, TPBG, SHROOM2, CAV2, MANBAL, ANKRD12, CNGA3, TCEAL1, CASP8, MTMR8, RSPH9, PROCA1, KIAA0040, UBE2M, CAMTA1,
PCSK6, KRTAP26-1, SDK2, TMEM144, ZNF564, UBALD1, ZNF676, TMEM175, OR5L2, C6orf62, DDX39A, C16orf78, CCDC27, LOC107985803, AMMECR1L, IRS4, FOXRED2, VSTM5, DRP2, TENM1, ABCB4, PDZRN3, ANKRD54, WIF1, SACK1E,
NO_CURRENT_236, ADM5, SATL1, FMR1, ASCC3, TUSC2, TOR1AIP1, TENT5D, PCSK9, BAIAP2L2, EML5, H2BW1, TMEM14A, HSPA14, ARX, MUSTN1, GABRB1, TGIF2LX, SMG9, CHST12, HDAC9, SPCS1, RLBP1, CXorf49, CXorf49B,
IQSEC2, MORF4L2, SNRPA, FUT2, LOC105447645, ZNF679, HDAC8, SAMD3, NFKBID, UBE3C, HMGB3, ATXN7, FCER1G, UNC80, FBXO11, FBXO17, GSPT1, PTPN11, SGSH, PSMD10, VSNL1, LOC105372523, CXCR3, MED24, DNMT3A,
PIK3R3, CACHD1, CIART, ZNF260, CELA2B, TMSB15B, PSMC6, KDM3B, ING2, ZSWIM5, UGCG, ERCC8, INPP5J, ZNF681, ELF4, HNRNPUL1, SSX18P, SSXP8, TIPE1, LAMP2, POFUT2, CDSN, RAB39B, PTPN14, XKRX,
FAM86C1P, SEBOX, C7, SLC41A2, LAPTM5, OSBPL10, PEX16, NUDT14, SULT1E1, PABPC1L2A, PABPC1L2B, PRKCH, LGALS2, SLC5A1, MAP4K3, ATP8B1-AS1, QPRT, DMBX1, MYOM1, KDM5B, INTS12, ZNF208, NO_CURRENT_89, HMBS, ZNF707,
IP6K1, CWH43, CHST13, LINC01399, NXF3, TCP11X1, CYB561D2, CACNG8, NANOS3, ALOX5AP, CNOT12, GLUL, KRTAP19-8, OR52E2, KLHL11, INPP5K, TCP11L1, HECTD1, TTC28, OAS3, MYL12B, GABRQ, MAGEA3-DT, FBRS, SGPL1,
TCAIM, PITPNM1, NO_CURRENT_86, ARL6IP6, LIFR, HCFC1R1, ERG, KLHL4, PLAA, BEX3, FBXL20, PEX14, SERHL, ADPRH, MARCHF1, COX17, BNIP3L, TRA2A, GLA, DIS3L2, MYRF, ZFP92, NPTX1, SMG8, GNG12-AS1,
ARHGEF16, NFATC2IP, OCA2, C15orf62, B3GALT5, C6orf136, MYH11, MAGT1, ITGA11, ATXN7L3, CATSPERD, CAMKMT, ARHGEF10L, RHOQ, KRAS, CACNG6, MAGED1, PDE1A, GPR151, CLCN6, DRICH1, MYL7, TRMT2B, RADX, SLC36A1,
LARGE1, PIAS3, SCN10A, SYT8, SLURP1, FBN2, TMTC2, GALNT17, GGN, KCTD7, NT5C2, ITGB7, ATG7, IFNL2, SOS2, OPN1MW2, OPN1MW3, OPN1MW, GPR37, LAIR2, ABCC4, FKBPL, SLC28A1, GPAT4, SUGP2,
CNN2, HDGFL3, SOX15, PUDP, IREB2, CCDC18, ZNF397, C12orf42, PRPS1, EDDM3B, ATOX1, SPANXB1, LOC105375336, PASD1, NUCB1, CAVIN1, PDCD1, TEX13B, NLRP3P1, LOC112267910, PARL, CYP51A1-AS1, LRRD1, SNX17, PPIL3,
ADPRHL1, TNMD, EPG5, HNRNPC, ERICH6B, ANKRD37, BAIAP3, ZNF275, SHISA3, MITF, F7, SH3BGRL, ISYNA1, MED13, RHOXF1, SPANXC, RHOH, DNAAF6, CFLAR, OR10G4, LINGO2, BAP1, CIDEB, LRRC7, FIMP1,
SELENOT, LTBP1, SLC5A4, USP19, ALOX12, ALOX12-AS1, ATP9A, CHST8, FXYD2, ARRDC3, CCDC51, EGFLAM, TMEM156, C17orf107, ZC3H12B, GLCE, SULT1A3, SULT1A4, ZNF474, ZNF474-AS1, ASRGL1, RRM1, EIF2AK2, IGFBP2, NLGN1,
GRM3, PHF20, PPP2R2B, ZC3HAV1L, NEXMIF, CEP55, PRUNE2, CMYA5, FCHO2, DIAPH2, ZNF766, ZNF91, WBP2NL, CHRNE, SMG1, TMEM150A, MAF, RIPOR3, LRP5, CHEK2, ASAP2, SLMAP, KYAT1, OR8U1, MED16,
SPANXD, SYCE2, CDH16, TACC3, ARHGAP19, ARHGAP19-SLIT1, APOBEC3F, NRL, SMARCB1, CADPS, FGFR4, PBX4, TCEANC2, HNRNPR, TARM1, RASSF5, MTCL2, RBPMS, XAGE1B, XAGE1A, MORN3, LINC03006, SLC25A43, SIRT4, ABCC3,
PNCK, MYADM, AGTR2, RBM47, MAPK4, KCNMA1, TMEM191C, GGT7, IGHMBP2, LOC107986098, FUT2BP, RAI1, NOXRED1, ARHGEF1, ZDHHC15, NCK1, COL5A3, CEP76, SERHL2, ZNF844, PDE4C, GDE1, GRM7, SH3GL3, KIAA1614,
RBBP8, ACBD5, RAB6B, LOC101928032, IL3RA, SPIN2B, GLRA4, THSD7A, NTN1, TMEFF1, ZNF475, EMC8, CYCS, ARB2A, MROH8, ZDHHC20, ACOT9, SPANXA2-OT1, SPANXA2, SPANXA1, ZNF367, FAT4, HECW2, LHX8, VOPP1,
GFRA1, FADS2, MAP4K1, AGAP1, ARHGAP35, SMARCA4, GNAI2, NHSL2, CLINT1, MAGI2, CERS4, FHOD3, CNGB1, TRA, GCSAML, AKAP19, ENTPD7, KIAA1671, CNTNAP3, PPP1R21, NPIPB10P, SLC39A11, CDH13, ZYG11B, MAGEA2,
MAGEA2B, RHOXF1-AS1, LCOR, NUCB2, PDE12, KLHL27, LEKR1, FPGT-TNNI3K, UIMC1, ARIH2, SDK1, ACE2, RPL36A-HNRNPH2, CSMD1, DCLK2, LRP1B, ARMCX5-GPRASP2, TEX11, RAD17, KANK2, GAGE12E, GAGE12D, GAGE12C, NPIPB1P, NYX,
CT47B1, CACNA2D3, PLEKHA7, GAGE12H, NBPF12, LINC02210-CRHR1, DENND1A, PIGL, GOLGA4, BTN3A2, PIK3C2A, EYS, GAGE12G, GAGE12F, GAGE12B, NEBL, GAGE1, CT47A10, CT47A11, CT47A12, CT47A6, CT47A8, CT47A9, CT47A1, CT47A2,
CT47A3, CT47A4, CT47A5, CT47A7, GCOM1, CT45A1, PPIAL4D, POLR2J4, PRH1-TAS2R14, PRH1, PCDHB@, PRH1-PRR4, ACTG2, USP17L20, USP17L12, USP17L21, USP17L22, USP17L18, USP17L11, ALOX15B, USP17L19, USP17L6P, USP17L16P, USP17L14P, SLC4A3,
ITGA4, TLCD4-RWDD3, RDH14, STAU1, MEGF9, PEDS1-UBE2V1, MAEA, PRR23B, RET, SHC3, NO_CURRENT_115, UNC79, KLHL25, MED12L, NO_CURRENT_225, CTAGE4, CTAGE8, VHL, PBX2, CCL4, BCL2A1, OR4F3, OR4F16, OR4F29, TRIM49B,
OR4F28P, PITX2, DKKL1, LOC100507053, GLT8D2, ZKSCAN2, PHOSPHO2-KLHL23, SLC30A7, MCPH1, MC1R, ANKRD20A1, CCDC190, PGAM4, LCP2, IPO13, RNF103-CHMP3, DNM1, MARCHF5, PEF1, ALKBH4, TRUB1, CHCHD5, PSTK, ARSK, PPIL1,
ANKRD20A4P, ROM1, CSNK1E, KLHL23, PRR11, SOAT2, GOLGA6D, KRT36, MRPL21, QSER1, ACTRT2, P4HA2, OBP2A, KIF5B, GJC3, LMO4, NDUFS3, VPS18, MSS51, CPZ, TMEM139, TICAM2, 105369780, IKZF4, INMT-MINDY4,
FAM157B, HOXA6, RAP1A, LOC105370032, P2RX7, GAR1, ABHD13, BDKRB2, SHB, DHRS2, SOX2, OTOP1, HPDL, MAPK14, UBE2T, KPNA7, GATB, TPCN1, SLC32A1, ALPP, OR2F2, SLC5A11, BSG, LLGL1, TELO2,
CRIP2, OR4C45, TMEM26, CYS1, GSTA2, INSYN1, THAP3, QTGAL, ST20, ZNF691, KCNS1, NTNG2, DYRK4, PI4KB, NUTM2G, COL4A1, DEFB105B, DEFB105A, AVPR1A, PI4KA, THBS2, CNIH4, PIK3C3, LMBRD2, SLC22A2,
SCN8A, SNUPN, FGR, FAM157C, SENP1, FAM157A, MMGT1, ITGBL1, 107986469, IL12B, SRP72, PNPLA2, LCE1D, ZNF467, TIGD2, MARCHF8, OR2T33, KIT, GALNT5, LAMTOR2, KRTAP5-9, OR5M1, DAOA-AS1, DAOA, APBB3,
GPR157, CIAO2A, C10orf105, ABO, MIA, ANAPC11, HIVEP2, MRPL36, EMILIN3, SPATA7, TTR, S1PR3, ULBP3, HIGD1A, ACKR3, FAM180B, C1GALT1C1L, CAMLG, TOP3A, PLPPR5, BANF1P3, BANF1, TUBE1, OPN5, FNTA,
NAIP, ENDOV, GPSM1, ZBTB34, DOCK8-AS1, SPATC1, NOX4, TMEM38B, GCC2, TFAP2D, TIMM17A, KRT23, H3-5, ICAM1, ZNF34, RNF25, GTF2H4, ANAPC15, RIPK1, SACK1G, QRICH2, MAGOH, DEPDC1, UBL7, BHLHE22,
SNRNP35, FAM9C, IL17A, NAA10, OSMR, GNG10, LGALS9C, DUSP5, RANGAP1, FNBP4, SLC2A1, NR4A2, PLAAT2, RPS4X, PCIF1, BEGAIN, HCN4, UBE2J2, OGFOD2, RIOX2, NT5E, SPAG16-DT, SLC39A4, SLC9A8, PGK2,
GPR39, SKIC8, GHDC, PFN1, TMED4, NPBWR1, CADM1, ERVMER34-1, RAB8A, 729587, 729574, 102723383, BDH1, EMC6, ZC3H18, MRPL55, LZTS1, SNX20, NFKB1, DLG5, MIDEAS, CACNA1H, ATP1B2, NT5DC3, C16orf54,
NO_CURRENT_228, ZMAT2, FZR1, CIAO1, DGAT1, DYNC1I2, STN1, ADAMTS4, FOXJ3, KRABD4, RPL36AL, OLFM1, SLC9A4, EIF3E, ENDOU, SLC29A3, SLC22A5, EFHB, LGI3, DUT, UGT2B15, EIF4B, NO_CURRENT_33, KRT14, NO_CURRENT_158,
SLC25A11, RASEF, ZNF706, KNOP1, KERA, ZCCHC8, LCE1F, NCAPD2, SLC5A8, SNRNP25, ZBTB9, RNF31, XRCC6, SGSM2, ALDOA, SLC46A2, ARMS2, HTRA1-AS1, PER2, TSSK4, NUBP2, NRROS, ABI1, RBM12B, NO_CURRENT_235,
ERN2, GPALPP1, NRBF2, DDX3Y, ARPC4, LRP12, KLF9, SLC6A7, ATP5F1D, DDAH2, TMEM179, MED18, TPI1, FAAP20, USP5, NOX3, MYH3, MCM2, OR10T2, GOT1, OR51A4, TGM3, GORAB, MRPS25, FAM149B1,
USF1, CENATAC, CD247, GTF3C6, FDCSP, CHMP3, SLITRK6, DESI1, LRP8, SLC36A3, RGS2, OR2F1, ASH2L, LMO1, TMEM109, NFE2L2, PRAMEF2, FAF2, SH2B1, PRAC1, COCH-AS1, COCH, PANK1, SEPTIN7, FCGR2C,
C6orf132, THEM4, BDH2, TRIO, ADAT2, ZNF514, TSC22D4, SLC16A3, ZFYVE28, NO_CURRENT_172, SUMO1P3, ARHGAP18, RSL1D1, KLHL35, SRSF10, PRMT1, LOC105377056, YTHDF3, SRF, CFHR4, FASTKD1, NOAZFP, ARMC1, PHRF1, NUP50,
SSB, NKX2-2, GINS4, OLR1, VPS33A, NO_CURRENT_136, LOC724084, RAB2A, RBP3, NO_CURRENT_159, TRMT5, FYRD1, XRCC2, DTYMK, KCNG4, ATF6B, CLMN, TAP1, PNMT, HOXA11, SRRD, MATN3, OR2AG2, MFN2, GEMIN4,
IRGQ, GDF11, EIF2B1, GRTP1, RAB6C-AS1, KLF7, NR2C2, ACKR4P1, ZNF616, HAUS5, NRN1L, ELOF1, CAMKK1, SLC1A3, MAU2, LDB2-AS1, HLA-DPB1, ZNF574, LYNX1, G3BP1, DPH3, DR1, ACTR2, CLDN7, TTLL4,
AQP3, SERPINB6, TSPYL5, PER1, PIEZO1, PRR13, EIF5AP4, EIF5AL1, SLC25A10, KCTD17, RPL22P2, RMND5B, UCK1, PGAM1, LOC642969, LOC643576, LIPM, LOC100420446, C20orf141, AMFR, OR5M3, FDXR, ADGRF2P, CXXC1, ADH6,
SLC2A10, OR51S1, BDH2P1, OR5K2, HSCB, MMUT, MSANTD3, MYH13, FYB2, IL12A, CFHR3, SMUG1, ANKRD66, QRFPR, MRPS22, EDC4, RFK, UBC, SRSF4, LHX6, DDX54, CKS1B, COLGALT2, RAP1BL, TIFAB,
TMEM39A, RER1, RCAN2, ACP3, CKS1BP2, CKS1BP3, WDR7, GMPR, TAF13, TMEM62, TMEM106A, DEFB123, EEIG1, 107986117, LOC105370910, TAF1C, CLBA1, GADD45B, DIXDC1, NANOS1, SERPIND1, EHMT2, NEK8, TSSK3, SEPHS2,
USP30, H2AC25, ADRA1A, UBAP1L, RPL23AP19, STT3A, PTPMT1, IGFBPL1, OR5H7P, OR5H5P, GTF3C5, NO_CURRENT_98, RCAN2-AS1, TAPT1, EPYC, RPP25L, LHX9, SSBL2P, CKS1BP1, EFCAB14-AS1, TSPAN16-AS1, NEU2, RAB3C, TRIM51G, RPL32P16,
RPL32P15, RPL32P21, LONP1, UBBP4, TMSB4XP6, LOC105374065, NUAK1, NRBF2P3, ZRSR2, DEPDC1P2, HIGD1AP1, LOC105373506, PRM2, LOC107986523, NO_CURRENT_32, LOC107985004, LCN1P2, LOC101927864

Cells: 786-O (Renal Cell Carcinoma Cell Line)
Setup: Drug Exposure, 4 Days, ML-210 5 µM
Phenotype: response to chemicals
